Organism: Homo sapiens
Source: Enrichr library LINCS L1000 Chem Pert
Set type: genes differentially expressed after treatment with a drug or compound
Resource: https://clue.io/

Up-regulated or higher (57):
ACAA2 ADAMTS8 ADD3 AKAP13 BEX4 BRD3OS CALU CEP104 CFAP68 CIZ1 CLTA CRTAP DLGAP4 DPYSL4 DUSP6 EXT1 FASTKD5 FBXO21 FRS3 GAPDH HTR5A HUS1 IDUA IL16 IL21R
INF2 INTS9 ITIH4 KDM4A KDM5B L1CAM LGI1 MLEC MTHFD2 NEU2 NOS2 NOX4 NR4A2 PATJ PIGF POLR2I PPIC PREPL PRPF4 PSG1 PTMA PWP1 SEC23A SHTN1 SULT1E1
TALDO1 TANC2 TBC1D1 TCF12 TCF21 TGFB2 XBP1

Down-regulated or lower (21):
- B3GALT1 (beta-1,3-galactosyltransferase 1)
- RETREG2 (reticulophagy regulator family member 2)
- DENR (density regulated re-initiation and release factor)
- HEMK1 (HemK methyltransferase 1, mitochondrial release factors N(5)-glutamine)
- BABAM2 (BRISC and BRCA1 A complex member 2)
- COPZ2 (coat protein complex I subunit zeta 2)
- DHRS2 (dehydrogenase/reductase 2)
- CCL22 (C-C motif chemokine ligand 22)
- MAPKAPK2 (MAPK activated protein kinase 2)
- DEPDC5 (DEP domain containing 5, GATOR1 subcomplex subunit)
- CRY2 (cryptochrome circadian regulator 2)
- AKR1C1 (aldo-keto reductase family 1 member C1)
- GOLPH3L (golgi phosphoprotein 3 like)
- ALPK3 (alpha kinase 3)
- ESRRA (estrogen related receptor alpha)
- ERG (ETS transcription factor ERG)
- H4C4 (H4 clustered histone 4)
- CRYZ (crystallin zeta)
- ASMT (acetylserotonin O-methyltransferase)
- CEP83 (centrosomal protein 83)
- ANXA11 (annexin A11)

Set: CPC007 PC3 24H-BRD-A83802330-10.0
